Organism: Homo sapiens
Source: CM4AI KOLF21J CRISPRi Gene Perturbation Atlas, Harmonizome

Up-regulated genes (286):
SULT1E1, SPA17, KCNE2, PSMD4, ENDOV, TMEM238, ATL3, ANXA2R, PAX6, FKBP15, PDLIM7, GK3, CELA2A, PHGR1, GUCY2F, CLIC1, FUT6, NYX, SIGLEC15, ZIC4, CCNQ, SIAH3, CRYBB2, FOXR1, STARD5,
MOB3A, ST8SIA4, CTNND1, DERL1, CENPP, CCR8, CFAP300, SEC23A, CHST15, C14orf119, BEST1, OR4M2, OPALIN, HSPB9, ADAD2, CENPK, MLC1, AUTS2, ACAT2, RNASE9, CAMK2A, OR10A5, ESAM, LEFTY2, SERPINB5,
LGSN, GOLGA8Q, CIAO2B, L3MBTL1, ANP32A, DMP1, NPNT, STMN4, LRRC56, PTPRC, ZNF492, NKX2-6, CRB1, NKAPL, CYBB, TMPRSS11A, TSPAN19, PF4V1, RFPL2, LRTM3, NECTIN2, KCNH3, ARMCX5-GPRASP2, GABRB2, HMGB4,
FGF22, HUS1B, HES2, SHOX2, ZNF503, AMBP, ZNF33B, ART4, BASP1, TMEM150B, AGAP5, PASD1, MOV10L1, SATB1, TXNDC12, NT5C1B, MFAP5, BRDT, CTRL, MYF5, ALG10B, UST, DNAJC16, CLYBL, CLCNKB,
CHI3L2, CNGB1, CNGA3, ITGA2B, IRAK1, DLEC1, MCHR1, MSR1, SYNGR4, SPATS2L, FAM240A, GPR83, TDO2, SMCO3, KCNA7, RFX6, GASK1B, PRH1, MYH15, ERAS, HMX3, C8orf58, CAMK2D, KLF4, ACTR2,
FYN, FCN3, GPAA1, ALPG, MRLN, C22orf31, VWA3A, KLK6, MUC5B, SLC38A7, ANP32B, LMX1A, LRRC46, SLC36A2, GOLPH3, SIGLEC16, DEFB1, PCLAF, NOBOX, ACBD4, ZNF396, CST11, WDR93, CEP89, NCOA2,
CCNB2, M1AP, CTXND1, FMNL3, GPR137C, CABCOCO1, MOV10, EPPIN, ASCL1, CDHR4, UNC45B, CRTAM, LMBR1, C6orf89, RAG1, SIRPB1, C1orf185, APOH, FOSB, CLSPN, NCKAP1L, MED30, PPME1, RAE1, TOX3,
IFT56, TSPAN13, CDKN2B, PCDHGA2, ASB12, TMEM40, PEAK3, STT3B, SCNN1D, CLEC4D, MYF6, CNN3, AVPR1B, OPCML, FZD6, PRAP1, TEKT1, SULT1C3, CCNB3, UBE2S, NOTCH3, TMEM106C, AGBL4, OLIG1, CD80,
PROX2, DLX5, DMTN, TULP3, CEP76, GPR179, CSK, ATP2A3, ARX, SLC46A3, CHRNA1, TENT5D, WFDC1, COL6A1, MAP3K19, FGL2, ZNF208, DRD2, COBL, PCDHA2, CCNF, MYH13, RNF227, LPP, LAS1L,
ZDHHC4, IL2RA, TRIM31, LMTK1, SDR16C5, PPP1R27, C10orf105, ZFR, ENTPD8, PTPMT1, IGF2BP1, TAS2R1, SYTL4, GALR3, GPC6, OR9H1, ELL2, BMP5, DENND10, SPINK14, LOC122539214, SPATA31G1, TBX3, H2BC1, KL,
DSC1, TRADD, MYOZ3, LYSMD4, RD3, PPP1CA, PCDH17, ARPC1B, DEFB108B, DDC, H2BK1, CPB1, GRIN1, MAGEB1, NPIPB9, TEX101, DIRAS3, MIDN, TCP11L2, PRDM16, LYPD5, ADH1A, AKNAD1, KLF2, EBF3,
CD96, TMEM176A, ZRANB3, H2AC21, DHX32, APOL6, TMPRSS12, DIS3L2, GJA9, CLDND1, SAMD14

Silenced gene: BRPF1
